# LJP007 HT29 24H-HG-14-8-02-10

Organism: Homo sapiens
Source: Enrichr library LINCS L1000 Chem Pert
Set type: genes differentially expressed after treatment with a drug or compound
Resource: https://clue.io/

Up-regulated or higher (138):
GLRX, DSP, BPIFA1, VAT1, WIPI1, FTH1, NOTCH2NLA, SDC4, CCPG1, TNFAIP3, SQSTM1, NUPR1, SGK1, TENM1, MXI1, PHGDH, KLHL24, TFPI, CTSA, LAMB3, TUBA1A, NDRG1, SLC7A11, RAP1GAP, CTSL,
ALDOC, CSTB, EEIG1, MAFF, LCN2, P4HA2, FOXD1, CAPG, IGSF3, TFF1, ISG20, KLF4, LDLR, DUSP3, FOXO4, ENO2, SULT1C2, TIPARP, HERPUD1, DNAJB9, HLA-E, MT1F, KLF6, SLC30A1, NAV2,
CYP51A1, LAMC2, STXBP1, ANKRD10, DCLK1, SQLE, MDM2, SLC2A3, ANXA5, JAG1, SERPINB3, ARHGEF2, NPIPB3, APOD, GNB5, DUSP10, YPEL5, PIEZO2, NBPF10, JUND, PROM1, SAT1, MFAP5, PLAC8, PHF1,
NFKBIA, CDKN1A, TFF3, AKR1C1, ANKRD12, TOX3, RELB, S100P, NEAT1, AKR1C2, GABARAPL1, RRAGC, RPS11, EFNA1, SFN, POLG2, NEU1, SCN3A, NFKB2, ABCA1, CCNG2, BNIP3L, INSIG1, DST, TMEM45A,
RHOB, HSD17B11, ACKR3, CLIC4, MT1X, SECISBP2L, PLPP3, CXCL8, DDIT4, RABAC1, QPCT, ISOC1, CDKN1C, VCAN, EMP3, CYP1B1, CST3, FADS1, ARMCX3, ZNF423, RRAGD, MAP1LC3B, HMOX1, SLC17A5, DDIT3,
SCD, TUBB2A, SLC1A4, CHMP1B, GOLM1, RAP2A, CEACAM5, GRN, CD55, NPC2, SORBS3, MAPK6, IDS

Down-regulated or lower (97):
- ABCE1 (ATP binding cassette subfamily E member 1)
- ALDH1A3 (aldehyde dehydrogenase 1 family member A3)
- ARHGDIA (Rho GDP dissociation inhibitor alpha)
- ASF1B (anti-silencing function 1B histone chaperone)
- BANF1 (barrier to autointegration nuclear assembly factor 1)
- BIRC5 (baculoviral IAP repeat containing 5)
- CAV1 (caveolin 1)
- CCDC86 (coiled-coil domain containing 86)
- CCNA2 (cyclin A2)
- CDC20 (cell division cycle 20)
- CDC6 (cell division cycle 6)
- CDK1 (cyclin dependent kinase 1)
- CHEK1 (checkpoint kinase 1)
- CHEK2 (checkpoint kinase 2)
- COPS7A (COP9 signalosome subunit 7A)
- CRIP2 (cysteine rich protein 2)
- CTNNAL1 (catenin alpha like 1)
- DCK (deoxycytidine kinase)
- DCXR (dicarbonyl and L-xylulose reductase)
- DDX10 (DEAD-box helicase 10)
- DPYD (dihydropyrimidine dehydrogenase)
- DTL (denticleless E3 ubiquitin protein ligase adapter)
- EFEMP1 (EGF-like fibulin extracellular matrix protein 1)
- ENPP2 (ectonucleotide pyrophosphatase/phosphodiesterase 2)
- EZH2 (enhancer of zeste 2 polycomb repressive complex 2 subunit)
- FABP5 (fatty acid binding protein 5)
- FASN (fatty acid synthase)
- FEN1 (flap structure-specific endonuclease 1)
- FHL1 (four and a half LIM domains 1)
- GINS1 (GINS complex subunit 1)
- GINS2 (GINS complex subunit 2)
- GRWD1 (glutamate rich WD repeat containing 1)
- HSPD1 (heat shock protein family D (Hsp60) member 1)
- IFITM1 (interferon induced transmembrane protein 1)
- IL7R (interleukin 7 receptor)
- ITGAE (integrin subunit alpha E)
- KCTD12 (potassium channel tetramerization domain containing 12)
- LEF1 (lymphoid enhancer binding factor 1)
- LSM3 (LSM3 homolog, U6 small nuclear RNA and mRNA degradation associated)
- MAD2L1 (mitotic arrest deficient 2 like 1)
- MCAM (melanoma cell adhesion molecule)
- MCM2 (minichromosome maintenance complex component 2)
- MCM3 (minichromosome maintenance complex component 3)
- MCM4 (minichromosome maintenance complex component 4)
- MCM5 (minichromosome maintenance complex component 5)
- MELK (maternal embryonic leucine zipper kinase)
- MRPL12 (mitochondrial ribosomal protein L12)
- MRPL3 (mitochondrial ribosomal protein L3)
- MRTO4 (MRT4 homolog, ribosome maturation factor)
- MSH2 (mutS homolog 2)
- MSH6 (mutS homolog 6)
- MTHFD1 (methylenetetrahydrofolate dehydrogenase, cyclohydrolase and formyltetrahydrofolate synthetase 1)
- NAT10 (N-acetyltransferase 10)
- NME1 (NME/NM23 nucleoside diphosphate kinase 1)
- NPTX2 (neuronal pentraxin 2)
- NR2F1 (nuclear receptor subfamily 2 group F member 1)
- NR2F2 (nuclear receptor subfamily 2 group F member 2)
- PA2G4 (proliferation-associated 2G4)
- PAICS (phosphoribosylaminoimidazole carboxylase and phosphoribosylaminoimidazolesuccinocarboxamide synthase)
- PBK (PDZ binding kinase)
- PDLIM1 (PDZ and LIM domain 1)
- PDSS1 (decaprenyl diphosphate synthase subunit 1)
- PLXNB2 (plexin B2)
- POLD2 (DNA polymerase delta 2, accessory subunit)
- POLR1E (RNA polymerase I subunit E)
- PRKACB (protein kinase cAMP-activated catalytic subunit beta)
- PSIP1 (PC4 and SRSF1 interacting protein 1)
- PUM3 (pumilio RNA binding family member 3)
- PXMP2 (peroxisomal membrane protein 2)
- RANBP1 (RAN binding protein 1)
- RFC2 (replication factor C subunit 2)
- RFC3 (replication factor C subunit 3)
- RGS2 (regulator of G protein signaling 2)
- RRM1 (ribonucleotide reductase catalytic subunit M1)
- RRM2 (ribonucleotide reductase regulatory subunit M2)
- SKIC8 (SKI8 subunit of superkiller complex)
- SKP2 (S-phase kinase associated protein 2)
- SLBP (stem-loop histone mRNA binding protein)
- SMARCE1 (SWI/SNF related BAF chromatin remodeling complex subunit E1)
- SORL1 (sortilin related receptor 1)
- SRM (spermidine synthase)
- SRSF7 (serine and arginine rich splicing factor 7)
- SSRP1 (structure specific recognition protein 1)
- STRA13
- SUV39H1 (SUV39H1 histone lysine methyltransferase)
- TACC3 (transforming acidic coiled-coil containing protein 3)
- TAGLN (transgelin)
- TCF4 (transcription factor 4)
- TK1 (thymidine kinase 1)
- TMPO (thymopoietin)
- TOP2A (DNA topoisomerase II alpha)
- TRAP1 (TNF receptor associated protein 1)
- TRIM14 (tripartite motif containing 14)
- TRIP13 (thyroid hormone receptor interactor 13)
- XIST (X inactive specific transcript)
- YKT6 (YKT6 vesicular SNARE protein)
- ZWINT (ZW10 interacting kinetochore protein)
